Benztropine (mesylate)_NCI-H23
Homo sapiens, Harmonizome dataset Tahoe Therapeutics Tahoe 100M Perturbation Atlas

Benztropine (mesylate) perturbation in NCI-H23 cell line (Tahoe Therapeutics)

Set type: drug perturbation
Association: gene-drug perturbation associations by differential expression of gene following drug perturbation
Measurement: gene expression by RNA-seq

Increased expression (100):
PABPC1, EEF2, AHNAK, KDM2A, RAD51B, AKAP12, EEF1A1, HSP90B1, TPM3, ERRFI1, HSPA5, TXNRD1, PPP6R3, XPO1, TRIO, OGA, ERC1, ADAR, GRAMD1B, POLR2A, HSP90AB1, GFPT1, ZCCHC7, UBAP2L, KDM3A,
HNRNPA2B1, CANX, HERC4, SMAD3, PRKDC, COPA, BIRC6, PREPL, NABP1, PDIA4, EIF4G2, NFAT5, ANO6, UBE2H, CAMKMT, SF3B1, SLC2A3, HELZ, SPAG9, EXOC6B, HSPA8, STAT1, BRWD3, IGF1R, ZFR,
GNAI3, PCNX1, ANKRD36, PPFIA1, CSNK1A1, MYH9, CSDE1, TLN1, USP34, PHIP, ZNF638, GPHN, PCLO, ARHGEF11, FBXO11, ENO1, H1-0, ZNF292, KMT2E, MARCHF4, ZFAND3, BBX, BNIP3L, OGT, SNRNP200,
NCKAP1, PYGL, ANKRD36B, SPTBN1, EPRS1, SRP72, RAB1A, PTPRN2, PTPN11, NAMPT, CCND2, THSD4, EPN2, STK4, SAMD4A, RERE, PPP2R5E, PLEC, FAM168A, CLCC1, RBFOX2, POLR2B, KDM7A, CTTN, NOTCH2

Decreased expression (100):
GAPDH, TMSB10, VIM, PTMA, EGR1, MT2A, RPLP1, TPI1, RPL35A, RPS21, RPL23, RPL37, HLA-B, RPS19, RPL31, POTEF, RPL12, RPL9, RPLP2, TPT1, RPS15, HSP90AA1, RPS29, RPS24, ITPR2,
RPLP0, YWHAB, RPL26, RPS6, RPL37A, RPS27, RPL32, FTL, RPL11, MYL12B, TM4SF1, RPS23, RPS10, RPL36A, IFI6, RPL36, SCD, EIF5B, ATP5F1E, PFN1, RPS17, ACTG1, OSMR, CCT4, YBX3,
RPS12, RPL34, DNAJA1, TPM4, HNRNPH1, CALM2, RPS3, RPS8, RPS14, RPL5, RPL19, EIF4A1, S100A10, RPL8, S100A11, VDAC1, TPM2, RPL38, TUBA1B, CBX3, LOC102724023, PSMA7, ATRX, RPS20, RPS13,
RPL27, HMGA1, IER3, LDHA, PRH1, TAPBP, CCT6A, RPS4X, RAN, MYL12A, VCL, PHLDB2, TFPI2, RPL30, RBM25, PKM, RPS11, GSTP1, ATP1B3, HMGA2, RPL35, UBA52, RAB7A, ATP5F1B, CALM1
